Organism: Homo sapiens
Source: Enrichr library Drug Perturbations from GEO 2014 (part 1 of 3)
Set type: genes differentially expressed after treatment with a drug or compound
Resource: http://www.ncbi.nlm.nih.gov/geo/

Up-regulated or higher (6776):
MAP3K20, RBM27, CD36, ITGB1BP1, SOAT1, MEP1B, PLEKHA2, SOHLH1, QSER1, POFUT1, ZSCAN2, APBB1IP, ANP32A, CRABP1, FOXS1, RETREG2, ZFAND2B, TMEM181, PAFAH1B1, ALOX5AP, MFAP2, ATP4A, GEMIN5, SLC14A1, NAXD,
IFT22, PDHA1, ZCRB1, ZNF275, DERA, FBXO41, CSPG4, RAB3GAP2, DCAF8, MRPS12, HTRA1, CFAP418, CSNK1G2, ABCC5, ERICH6, NIPBL, EBP, ZGRF1, S100A6, GRM1, EPB41L1, FAM107B, GNPTAB, LOXL4, FBXO11,
KLK6, GHRH, CADPS, HSPD1, IFT57, RASA4CP, CEMIP2, FCHO1, MTIF3, FDCSP, AFG2B, PCP4L1, ZMYM4, ATP5F1E, KIDINS220, SPON2, LOC338620, CTTNBP2NL, HAUS3, ZC3HAV1, SLC16A5, OR2A14, PNMA3, AKAP12, LTC4S,
SNED1, CSAG2, PDP2, MRPS17, POU1F1, SLC30A10, AP3S2, SPPL3, STRAP, TSHZ2, H2AC12, SYNRG, KLF3-AS1, FANCD2, SULF2, NANOGP1, COMMD3, C1QTNF3, TNNT2, NEUROG3, SLC22A7, CLDN8, ZNF652, DEFA6, ERVW-1,
PARK7, WASIR2, RPA3, SUN1, DCN, E2F8, HYAL2, H4C6, CLMB, SORD, PDE7B, SLC26A7, EDNRA, FAM194C, PMEL, LOC100506674, ITGB8, PPY2P, STAMBPL1, IFT70B, SLC66A3, RXFP4, PIGK, METRN, USP48,
EIF4A3, PPP1R9A, DOCK4, TP53AIP1, JAM3, UGP2, CLEC4M, CDKL2, CEP97, LOC100652739, DOCK7, PRR18, NOD1, LINC00665, KCNQ1, S100A5, ZNF462, MRPS35, SPATA42, SEC61A2, AFAP1L1, MRAS, LRRN3, SMCR8, NAIP,
ZFAND6, GFRA4, SETDB2, TIGD2, CAMSAP1, MAP3K14-AS1, RAD21, TRIM10, COX7A2, ACBD5, CHRD, PNPT1, PTPRN2, SENP7, GGACT, H3C12, SHD, IPPK, TBXAS1, CLC, TP53TG1, MTERF4, RGS2, MRPL19, PSRC1,
DHRS7B, PRR5-ARHGAP8, PARP11, FRAS1, SRPX, ADGRA3, BPIFA1, CALHM6, FMO1, TXLNG, ADAM12, ARVCF, COPRS, NKG7, PIK3R4, LOC158402, LDLRAP1, CEP128, CARF, PLPPR4, EPG5, ADTRP, B4GALT6, LOC100507602, ASH1L-AS1,
LINC01963, EPPK1, FAM151A, WDR87, TBCA, NPBWR1, ARB2A, NXT2, ZNF708, BRD1, ENTPD6, ZNF546, DDX46, FLJ38668, NELFE, NRIP2, ACAT2, SLC41A1, MYO9A, IFT38, FDPS, RAC2, ADPRHL1, KLHL5, VCX3A,
IGKV1-5, ST8SIA5, EIF3K, GTF3C2, LOC100129447, ANKS6, DHRS2, WAPL, HIP1R, RBL2, AK7, MKKS, C22orf23, HCST, NOXO1, GJD3, DNAH17, H4C5, CHMP4B, ACBD6, DCPS, DFFB, RALGPS1, HOMER1, SRRM4,
OLAH, GNAS, RFX2, CDH3, LRRK1, FBF1, ZNF174, GLI2, SERPINC1, SPON1, ALX1, FAM162A, SMIM10, PEX19, FGF13, ARAP3, SPACA6, KCNN3, PCDH20, GOLM1, VAPA, CEP55, RBM14, KIF3C, ENC1,
DDIT4L, EIF3H, SYNE1, C12orf42, NEDD8, FOXB1, CIB2, PCTP, AHCY, RIC8A, GPR15, OSBPL9, VRK1, EIF5A2, MIA2, LINC00470, PCMTD2, TMEM97, RCN2, CD2, SLIRP, LOC100507140, HSPA2, H4C15, AHSA2P,
AMHR2, ADGRG6, IGIP, TCFL5, STK4, FSAF1, ZFYVE1, SCCPDH, PRSS56, H2AC17, PDZK1IP1, SAMD3, LSM14A, VDAC2, FNTB, IL17RD, TUNAR, AFF3, CFAP210, FNTA, PLBD1, TIMCC, PHIP, BCL2, H2AJ,
SLC2A4, KRTAP4-8, SYAP1, MED11, H2BC1, CHCT1, SMIM10L2A, ZNF14, BIRC7, TAMALIN, ADRB2, ORC6, MAOB, NDC1, POLA1, PAK6, KLHL30, RPL38, FAM222B, VDR, BACE1, LOC100131564, AMER1, SLC44A1, BMS1P2,
GALNT6, ZNF681, SNRPE, DQX1, SRI, BST2, HIPK2, SNAI3-AS1, IFT54, MCM8, ING3, C6orf89, ILDR1, ZNF367, VCAM1, TICRR, NFIA, LIFR, CENPS, ZNF292, TMEM17, SRSF3, HECTD4, PLSCR4, CCNE1,
CACNA2D3, CLMN, ADA, CDH10, SLC36A4, KRT18, GSTCD, DDX10, SLC46A1, ZBTB11, CCDC191, FAM110A, VAMP5, ANTXR1, DPY19L2, KLHL3, LOC730091, GPX1, COX14, GPAM, WRNIP1, FDX2, OR2F1, UPF1, JMJD7,
ATP2A3, CKB, PTTG1, RTL9, LPGAT1, GHRHR, IFT81, MRPS31, ZNF318, CDH18, APC2, LRFN2, FAM124A, SEMA4G, PIANP, PHKA2, LOC440434, CCND2, L3MBTL3, REV1, DTNA, CPN2, HSD11B2, PHTF2, XKR6,
CCNB3, SKP1, ZFP57, SLC36A1, ELOB, DEFB4A, TLCD5, MYH11, BMPR1B, E2F7, SPMIP8, LRP4, SLC12A2-DT, CHCHD6, OOEP, RAB36, H3C3, LASP1NB, JPH3, CLXN, CBY3, HENMT1, CTSS, KRT17, NSUN5P2,
SREK1, UBL4B, NCALD, TP63, TRAPPC10, RIPPLY3, PSPC1, SALL2, TRIM7, OR1S2, ANO7, RCCD1, CASP8AP2, DEFB129, RET, DCBLD1, SRCIN1, EOMES, TTC3, ASAP1-IT1, PAPLN, ZNF185, RTF1, QTRT2, RASAL2,
DNAJC9, ADNP, KRABD4, LSM14B, LOC643037, AHI1, CIMIP6, MNS1, FCRL5, LOC643669, ADCY3, PDGFRB, RAVER1, CPAP, RNF157-AS1, KIFBP, DIP2C, ZSWIM3, GCHFR, AGAP10P, METTL1, CEP112, PDCD6IP, TMEM270, MAP7,
PEPD, PLIN5, ZNF395, LOC51145, TCTN1, CPLX4, NDUFB3, TNNI3, RLN1, TEX38, KATNAL1, SLC7A7, THOP1, ZNF117, CLSPN, KHDC1, RFX5, UPRT, WWC2, A2ML1, POLD4, KRT80, ARPP19, SMCO2, FOXD2,
LOC554207, RPL31, LOC100652748, RGMA, RNF216, ATP6AP1, TRIT1, CD59, GNA11, LOC100131938, DPY19L1, CFL2, GLT8D2, GTF2E1, PTPRS, ANKRD20A9P, PHF13, LTA4H, OXR1, ATP2A2, DIAPH2, EXOC3L1, IQCE, ZNF684, GSTA3,
GAL, SERBP1, ZBED5, ULBP3, DENND6A, KRTAP13-1, IGKV1D-8, ARID3B, ADD3, H2BC13, PIK3R3, BGN, RHOBTB2, NDUFA2, MYO10, USP9X, SHE, ALDH2, CMTM7, PIEZO2, IL1R2, AQP11, HERC3, MBD2, PDZD7,
ABCB10, CACYBP, GPR153, LOC100506874, RXFP3, OLIG1, CES1, PHLDA3, SPATA7, MYSM1, HLA-DRB6, ARL6IP1, CREB3L3, MTR, CYFIP1, NF2, AFG2A, TAMM41, RPS3A, TCEAL5, MYO1D, LINS1, SNX5, LINC00269, GAMT,
DACT1, DGAT2, ZIC3, HSBP1L1, RASSF5, UBE2T, DSE, PDZK1, MAK, RIC1, PKNOX1, IGFBP5, PMS1, SDHAF3, GBP2, COX11, THSD7A, EMC4, RNFT2, TMEM14C, TACC1, ZNF250, SKIC3, FLJ31356, BEAN1,
TCAF1, DSCR4, SAMD13, TRAIP, DNMT3B, CHRAC1, NOL10, NR2F1-AS1, SF3B1, ZNF18, TRAF5, SZT2, PELO, KCTD2, AUNIP, NIPSNAP3A, DNAJA4, ARHGAP8, OLA1, HAVCR2, DIO3, PTPRA, H2AC11, INPP5F, ZNF257,
GDPD5, ING2, MALT1, MSX2, BUD13, PAM, GPRC5B, MC4R, OR51Q1, HOXA4, SYNGR1, ISL1, TBXA2R, PPM1A, RUSC1-AS1, EPB42, TCL1A, CWC25, SORT1, SLC20A2, PEX13, NETO1, KIAA1549L, SDHAP2, PAPSS2,
PJA1, PI15, TANC2, SIRPD, PLAAT1, AADAC, TEKT2, PBK, TAC3, KRABD3, CBX3P2, RHOJ, VAV3, LOC100506451, DENND1B, NFASC, TRIM55, CDH24, THAP1, PTS, TPPP2, CALHM1, DVL1, TCP1, TSPAN10,
TXNRD3, ZNF341, SCAND1, AGTR1, LINC00674, BTN2A3P, MSH3, SFR1, SLC2A1, HLA-DPB1, KLRF1, RBFA, GDF5, LOC100128361, FLJ44087, NDUFA7, ARHGAP5-AS1, TNRC6C, MARCHF11, SEMA6A, MEIOB, PSMD4, LCOR, TEDC2, JCHAIN,
CLDN5, KCNQ5, SNCAIP, BNIP3L, LOC100128035, LRRC4C, ABL1, ZNF467, CCDC178, LOC100506059, DHODH, ERICH3, REST, NDUFA6, DUSP21, NR4A3, SEMA5B, MAVS, MXD4, RNF130, TCTN3, RPS25, ASF1B, GRID2, KCNA6,
FXR1, MPP3, C2CD5, SPINK5, ESCO2, UCP3, ASXL2, CAPN6, RELCH, HHIP-AS1, ANXA11, MYB, ITGBL1, CEP19, LOC339803, RIPPLY1, TRIO, H2AZ1, SMPD3, DRAM1, CCDC57, DOK6, PPP1R36, TULP1, TMEM219,
BEST2, WDFY4, STON2, GPN1, KLRG1, PBLD, NEK4, WDHD1, FANCG, NOP10, CNGB1, DSCC1, KNDC1, MMAB, KIF2A, KGD4, FKBP3, RCOR2, MAGI1, WNT8B, OCRL, C2CD2, NAB1, PBX1, CCT4,
IFT70A, FAM204A, USP34, PGC, PACC1, PCDHGA8, NCAM2, PCLAF, KLHDC8A, GIGYF1, HDAC8, HOXB13, RGS5, WASF3, PSME3, EBF4, ADGRL3, FGFR3, SNRPD1, PRELP, PDE4D, B3GNT5, ZNF180, MYOM1, EPN3,
TFR2, KRT12, KCNMB1, RLBP1, DOCK8-AS1, SLC5A12, MED7, ASMT, MYO5A, PRLH, PTRHD1, IL17F, RNF34, PCGF5, SLC2A9, GRN, POU2F1, RCAN2, H2BC11, SEZ6L, VN1R2, C11orf65, CACNG2, SPTB, PSMA3-AS1,
SYT15, LOC149351, PDLIM2, KLKB1, ARID2, ZNF175, ARMC8, HCN1, SCAMP5, ZNF488, TFPI, MFN1, EFS, SMO, FAM78B, CYRIA, RP2, NRM, BOLA2B, H4C9, ZNF445, RHBG, ANK1, NKX2-8, KIF2C,
GNG8, ROPN1B, ZNF680, IL1B, FLJ32790, MRTFB, EHD1, CAPSL, EXOSC2, MRPL9, PERM1, CPPED1, ETFDH, IFT80, MCTS1, NPM1, TMEM184C, SPRYD4, GRPR, CD19, BORCS8, CCDC187, TWSG1, IL4I1, PPT2,
PROSER3, PPIF, RGS12, HSD17B7, ADGRE1, GRIN2D, CTDSP1, RRP36, CARTPT, ELANE, EEIG2, SAYSD1, TREH, AKAP8L, PTPN14, RASGRP2, ADRA2A, GSG1L, CIMIP4, ZDHHC13, IVNS1ABP, GTF2IRD2, H4C16, PIAS2, PLAAT3,
OBSL1, SLF2, PTTG1IP, CASP1, HELQ, MTURN, SPINK2, PGM5, MGRN1, G3BP1, MARVELD1, USP49, LOC100129858, FBXO21, CNTN6, NKAIN1, DARS1, ANKRD6, SLC37A3, TREML2, NDUFA3, SCN3A, CFAP251, EMC10, HSD3B2,
NDFIP2, PITX2, RERG, PTBP2, MAGEE1, TTC23L, ALPK1, NPM3, RPP25L, CBLL2, ZFYVE26, RNF185-AS1, RGS9BP, THAP8, RPL26L1, WNT7B, PREX1, ATP8B3, PAH, MATN3, CDCA7, CILP, MCM4, CYP4F29P, FER1L6-AS1,
IFT172, KRT15, TAF1B, NTRK2, UQCC6, SSBP4, RAPGEF4, TCF7, FPGT, MRPS18C, CAMKV, ZNF556, STX1B, ENPP1, DLGAP5, LGALS3, ST3GAL6-AS1, ISCA2, ESYT2, ASRGL1, LOC100507376, OR1L3, BRWD1, PTCD3, PACSIN1,
SLC45A2, SRRM2, TNFRSF9, CHMP3, CRP, MUCL3, KANSL1L, TMEM106C, DUT, CCDC102A, PASK, PEX10, IFTAP, DNAI7, SSC4D, OGDH, DNAI1, ERVMER34-1, NUP85, LOC101055625, LINC00304, NRG3, NDUFB9, THRA, CCDC117,
ARLN, PUSL1, UBA52, DNAJC21, GP1BB, ZDHHC14, CLASRP, IGLON5, KPNA2, DENND2A, LOC100505683, DCSTAMP, ACAD9, TAS2R1, PEBP4, TMEM61, CYP26A1, TMEM176A, PP12708, NUP133, PBRM1, ITGA6, ENDOD1, BEND5, DHRS3,
LCE3A, CLEC16A, TXLNGY, LZIC, RASAL3, GPRASP2, POFUT3, SYT13, IFT43, SPOPL, OR8U1, ZC3H4, LOC100507642, DDX28, RECK, GGA3, PIMREG, DBT, HSPB7, IQGAP3, PIAS1, AIFM1, ANXA6, REG4, S100A2,
GEMIN4, CCDC86, INAFM1, CHTF18, YY1, CNOT7, LRATD1, MECP2, OGG1, GVINP1, NME9, ZDHHC21, APOC4, NLRP8, EFNA5, NVL, PPWD1, FOXO1, PDZRN4, LRRC14, NIPAL3, ZNF728, MRNIP, UMPS, DUSP19,
GNAZ, SVEP1, OTOP3, HSD17B11, RHBDF2, SSB, EMX2OS, NIPSNAP2, WWC2-AS2, SLC16A10, MRPL44, MRPL47, CCNE2, DIAPH1, COL4A2, GOLGA6A, ATP1B2, IL36G, AP2A2, SNX29, EIF3D, ADARB1, EEF1B2, BTNL2, RRP8,
PITPNA, ZBTB24, GOLGA8EP, KLHL41, ABCA12, PCDHB9, SIGLEC11, LDHA, BTBD6, TMX1, GTF3C6, DMC1, FBXL16, LOC100128775, SRY, TMEM131L, SLC44A3, H3C1, LOC100996342, OIP5-AS1, CBX1, PRDM10, POLR2L, SERF1B, KLHL4,
APOC1, ZNRF1, CENPN, GLRX5, CYB5R3, RAD18, KIF21B, LOC100506123, FZD10-AS1, UNC5B, PHC3, LOC100507311, KCNQ1DN, HNF1B, SUMF1, MYNN, NPR3, PSMG1, SRSF4, OR11H12, TCEAL2, AAR2, LINC00472, OGFOD3, TRIM29,
LOC645752, CHADL, SSR4P1, BRCC3, SLC26A10P, CRIP2, PRKY, PXMP4, DNA2, STMN1, POLH, SLC67A2, KIAA0825, CCDC71, CHGB, ZDHHC8, CENPM, CSNK1D, SCN11A, SKINT1L, DNMT3A, PDE6G, FABP6, TTPAL, PYCARD,
SLC7A14, HYDIN, CHIT1, TMEM272, FSD2, STXBP6, DYNLT2, ARPC5, HNRNPR, DNAJC8, ZNF862, PIGT, DCPH1, ZNF30, H2BC6, FAM110D, CALML6, FOLR3, MDH1, POGZ, PGAM1, CHCHD7, UMODL1, DLGAP1, EMP2,
TTLL12, MCM10, BLOC1S1, FOXR1, ARHGAP18, PRMT5-AS1, SPANXA1, LINGO1, ARK2C, GDF10, STARD9, SCAMP1, AMOTL2, ZNF516, LOC728715, LINC01465, NDUFAF3, APC, GEMIN6, DHRS4-AS1, FAM120B, PRXL2A, CTSZ, PPP3CA, PRM2,
ELOVL2-AS1, ARTN, NHLRC3, SPANXB1, TSPAN32, MPC2, CYP1B1, IQCH-AS1, NUAK1, PALM, KIF18A, KLF14, SCN2A, NMT2, LOC730098, TAF8, LOC100129406, RPAP1, CNP, TBX15, ACP1, LOC387895, LOC84989, COL9A3, MED9,
LOC415056, DAGLA, NDE1, DPPA3, BCL11A, NUDT12, L1CAM, GFRA2, GPR171, HADHB, SSBP3, PROS1, LYRM9, ARHGAP12, PDZD2, NT5C1A, PHRF1, RASL11B, ZBTB37, ZNF776, CIART, UQCR11, BTN3A1, PRRX2, S1PR3,
KRTAP4-2, KCNH5, WWC3, C1QTNF2, PNMA5, TPPP3, VASH2, EVX1, H1-4, RPL13, GJC1, SIGLEC9, AQP10, NAA15, PWWP3B, CBX5, MRPL30, JPT1, KCNJ15, TMEM202, SMC5, APPBP2, MVK, ADGRB2, GSTT2,
ANKRD35, PLD1, MECOM, GAPVD1, POLD3, MAGOH2P, PDX1, LINC00261, PRSS38, CD2AP, HRG, DCK, MFSD2A, PRAMEF1, KAT14, GJB1, PRKACA, HS6ST3, ARHGAP6, TMEM204, HCRTR2, GTF2I, UTF1, TAS2R46, LHFPL4,
ATG4C, LOC149134, H2AC21, SRGAP3, DDX23, IRF4, GIGYF2, CHST2, CEP152, PCYOX1, WIF1, NUDT6, H3C6, DUSP15, C9orf50, SZRD1, RASSF7, XK, LINC00654, FAM149B1, GCN1, CD84, GK, LOC100506031, KCTD19,
SACS, GARNL3, GPHB5, IL13RA1, LRRIQ3, XIRP1, GALNT18, ADH1B, ANKRD36, DBF4, NSUN7, KCNQ2, PPP5D1P, MFN2, LOC100505877, ZNF880, C9orf40, CAPN1, IRAG1, AGK, HOXA13, HERC2, TRPV2, USP51, PLD6,
LDB2, ZFYVE21, SPAG9, GBP3, LOC100996291, KTN1-AS1, FAM107A, H2BC17, TIMELESS, CFAP44, ATRNL1, ADCY2, FAM13A, RCAN3, TPTE2P1, AP4B1, DNAJC22, PCBP4, MRPS6, ASPN, OLFML2B, EPCAM, MED4, LOC100506406, METAP2,
PIGR, SYNPO2L, OR51D1, GIN1, KIF26A, C21orf58, UGT2B15, RPS27A, CLASP1, CNOT2, PRUNE2, PCGF3, LRP6, RRM1, PSME3IP1, DYNC1LI2, CSGALNACT1, ATP10D, KIRREL2, GALR3, PEAR1, PIGX, PTPN7, ARHGEF4, EPS8L1,
CDH22, SLC34A2, STRN, ASB17, FMO4, MTCL1, SON, CXCL14, AHCTF1, ITIH4, CDKN2A, WDR91, PIN4, LINC00421, GPR37, NOTCH2, LOC100507316, ULK2, TRAPPC9, OR51A7, SULT1B1, CCDC88A, MCM6, TSGA10, LOC732275,
ELK4, LOC100507468, GRIK2, ELP2, ARFIP1, ME2, AHRR, EIF2B1, SNORD114-3, LINC00593, LARS2, FCN2, OXSR1, FLJ00290, LRRC42, TMEM51, TUBA1C, LRRC20, POLR2H, GPR132, ARHGEF16, ADAD2, GLT8D1, GTF2A1, SLIT1,
PLN, NPY5R, SCGB1D1, H2AC7, TGFBR1, CENPP, ASB13, TCEAL4, CACNB2, LRRC3B, CAST, MGARP, SRPK1, MAGOHB, RNF168, FNDC1, VMA21, KIAA0930, GLS, GSE1, DBN1, HIRIP3, ACSS1, AMD1, COL22A1,
POLR3B, GPR34, CD1A, FANCI, LNX1, CENPQ, RECQL, H3C10, CTSV, NOP56, KCNK6, SLC17A1, CXCL12, SMC4, LEPR, ACAN, CPLANE1, FLJ20712, SPATA12, LOC100507131, ASPA, SEMG1, RNF216P1, CTSF, SEPTIN9,
PDS5B, WWC1, LOC100134317, SGCB, LOC440288, PXN, PANK3, C1orf56, CD3G, CTDSPL, LYPLA1, CKLF, CFAP43, SMNDC1, FGF6, UQCC5, FAIM, MCAM, CTBP1, POLE3, CYP4F8, NSF, MINDY1, ABLIM1, FZD1,
KRT8, GFAP, TMEM107, IL6ST, ATG3, IQCH, STXBP5L, VSX1, ECM2, FAM161A, COL6A1, ACADM, NMNAT1, LINC00588, GALNT3, EFCAB6, STOML1, LOC100509196, TMEM187, QSOX1, ANKRD18CP, SCFD1, ATG10, VCY, TMEM254,
WDR48, ZNF649, IMPA2, NUDT11, ZNF672, BBS5, GREM2, LBX1, LYPD1, SAMD12, GPR149, FITM2, RACGAP1, ATF7IP, PLPP7, TGFB3, PPP1R1A, PPP4R4, CFAP91, IFNA4, GOLGA1, ACAP1, PGCKA1, HPX-2, PDCL2,
PLAGL2, SPIDR, NPR1, PLCL2, STK33, LUC7L2, ARL6IP5, SPATA18, CTNNBIP1, STX10, COQ7, SKIC8, PEX7, TACC2, NUFIP2, BHLHE23, CCDC144A, PNMA8A, POM121L8P, CCDC42, C1orf35, ESF1, MPZL2, SDC1, MACF1,
MRPL23, LOC100130741, HEATR3, F7, IFIT2, RPL22, LIG3, AKT3, CCL1, PRR7, LOC158435, YTHDC1, MTCH2, ZFPM1, LST1, GARIN3, LRRC8C, DIDO1, CARINH, DACH2, ANGPTL2, HP1BP3, SNRPN, NR4A2, PAPOLA,
UBR7, FANK1, SLC5A8, NMB, ANKRD20A2P, ZNF710, FLJ32742, KLRC1, PPP2R5A, SP110, MGC27345, TCP10L3, SYNE2, HHIP, LOC439911, RAP1B, LGALSL, CHCHD1, CYP4F30P, ANKRD18A, PCBD2, AKAP14, MRPL35, TOR1B, MYCBP,
PCSK1, LGI2, KAT6A, PIKFYVE, RGS10, CDT1, TEDAR, KANK2, ADAMTS2, HOXC12, CALD1, SNX8, TPCN1, VTCN1, NYNRIN, ADAM22, ESRRB, TAS2R10, MPHOSPH9, STK11, FXYD2, SCARA5, LOC200726, PABPC5, SERPINB7,
SNRNP35, STXBP3, CKAP4, PPM1N, C8orf58, IGF1R, MREG, PSORS1C1, DDAH1, PLA2G2D, PNPO, KHDRBS1, GIMAP6, FUT9, DRC12, HSD11B1L, CD83, SNRPD3, ABCC6, COL11A1, ZFAS1, ACVR2B, ITGB1BP2, ZNF286A, CRYZL1,
ATP2B4, ZZEF1, RAD54L, AGAP3, IDS, CTNNB1, C12orf56, GNAQ, PUM1, RPL34, ENY2, KIAA1656, MEGF8, H2BC7, CTSH, ZNF25, LOC284260, MED26, INTS1, ITCH, PRPF38A, CFB, LOC100132004, TSPAN11, ATP6V0E2-AS1,
UBQLN3, SMIM24, FAM149A, DDB1, SMC1A, NUDT10, NASP, SKAP1, PTGER2, EML6, EIF3F, BRCA1, BFSP1, ERI2, ANKRD20A8P, ISOC1, UQCRQ, WFDC5, IL2RB, LOC730227, NFIX, CHD7, SUSD3, RPS10P7, MIPEP,
HMBS, XRCC2, NAGS, CSF1, MSI2, SH2D5, LOC441204, LOC728175, DLG2, COL13A1, DENND2C, RHOXF1, SYTL2, ACKR2, GABRE, ARHGAP32, JAKMIP1, GLIS2, MICU2, FOXA2, KLHL40, GATAD2A, COX16, TRIM72, H3-4,
LOC100128893, RBM33, LPL, FLJ35024, RNF14, DENND3, RTTN, LRRCC1, NEFM, NUDT9P1, NUP54, SPHKAP, CLDN14, TSPAN2, LYPD5, OR51E2, PPFIBP2, KCP, MPZ, KRT5, LOC100190986, SLC47A1, ACSF3, MRPL15, CAPN9,
DHRSX, GYG2, SYT9, SLFN12, GNB1L, SVOPL, CEP85L, HEBP2, NME7, VCX2, SGO1, KREMEN1, ENTREP2, SNX29P2, GPBP1, ANXA2R, TKTL1, UACA, SPC24, LOC100506011, STON1, ZBTB14, MRPS24, C1orf21, LINC01023,
RNASE2CP, H2BC14, SLC6A2, FOLR2, GRAMD4, CCDC6, ALB, PRDM5, LSM6, COPS3, LOC100507312, MRPL50, PARP1, MOB1A, FOXQ1, RBMS3, NLN, MPP1, PLG, PCDH18, MYO3B, MASP2, TRIM37, HOXB3, NEK9,
MUC5B, ATP5PB, GOLGA6C, SLC1A2, OR2T8, AFDN, MMUT, NRG2, PROSER2, GPR52, TMEM150C, NFKBIE, MICAL2, RIBC1, GNG10, CAMKK1, ANGEL2, ELK3, TCF7L2, WDR6, C7orf33, FLJ40448, ASTN1, FASTKD3, KRT23,
MPV17L, NUP50, RTN4R, TM2D3, USP18, PIAS4, LEAP2, ADRB1, IZUMO4, BRF1, ANO4, HMGN3, CABLES2, AGL, WDFY2, INTS6L, BRME1, SOWAHD, SHC3, REEP5, HNRNPC, RAB35, FAXC, SLIT2, CDCA8,
TMEM225, TRAPPC5, DLG3, ZNF37BP, VNN2, AVPR2, SCYL2, SCHIP1, CC2D2A, MRPS14, ENAH, TCF3, LOC92249, ICAM2, SNUPN, NAP1L3, ARMCX2, PAQR8, PDCD5, CNOT6L, ITM2A, N4BP2L2, TERF1, L3MBTL2, MRPL27,
ATOH8, LIPI, CHEK1, LOC100127983, ZNF385B, HSPA12A, CHST4, BARHL2, HIPK1, ZYG11B, DEPDC4, C1orf115, RASSF4, CSE1L, ARPC3, HTATSF1, LOC645513, DYNLL1, HECTD1, BEX1, BCL9, SPANXD, TOP2B, GNAO1, IGKV2-24,
HMGCS1, DELEC1, LOC100507284, CD99L2, IKZF4, CRX, DEK, ARHGAP28, DUSP5P1, CFHR5, FRAT2, CENPH, TRUB1, RNF114, POMC, UBE2L3, RSF1, CASC2, DMAC2L, SENP6, GPC2, FASTKD2, TIFA, DRC8, HIBCH,
CAMTA1, MYO1A, DTYMK, PHPT1, PTBP3, ERAP2, LOC100130071, ASIC1, SECISBP2L, DRAM2, TMSB4X, LRRTM2, ATP6AP1L, BLNK, CTSK, CDC42, GGH, STOX1, PPOX, LOC100996307, LIN7C, TMPRSS12, ATF2, WFDC2, MCMBP,
ZBED3, LINC01559, SALL4, ZBTB3, ITGB1, FBXW7, AKAP6, CEP83, ADAMTS14, YPEL1, CCNT2, EXTL3, PRKRA, SLC25A13, EIF3M, STRIP2, FLRT2, NR2C1, NAGPA, PSMA6, ENTPD5, TRNAU1AP, LOC100131096, NAA50, WBP4,
PROK1, SPHK2, CENPA, LRRC1, GABPA, TTC9, LZTS1, DKK4, RASGRP4, SPDYE3, IGHG4, MPPE1, H2BC12, GAPT, IER5, SSRP1, TRIM66, TRAF7, ZNF90, TUBB4B, GLB1, DKK2, GTF2IRD1, RAPGEF6, TGFB2,
COL4A1, ZNF100, SDHD, YBEY, CHRNB4, NOX1, GPR61, TMEM70, CCNK, TSPOAP1-AS1, OR52A1, FBL, LOC100507652, TMEM42, XRN1, XPO6, C2orf69, LACTB2, ADAMTS17, RDH11, MANEA, CCNL2, KATNAL2, H2BC4, TRIM49,
GPATCH11, H1-5, OTUD7A, SLC13A3, DLEU2, RTRAF, DPY19L4, CXCR4, SHPK, SELENOH, ZNF414, MAST4, RUBCNL, PIF1, WNT4, FDX1, CSHL1, ZNF93, ENPP6, AGBL4, ARIH1, NUP210L, AP3D1, H2AC1, GC,
SYTL3, PTMA, RPP30, THRSP, FLJ30901, SF3B6, SLC39A8, TMEM218, H2AC14, SPEG, RGS22, NDC80, AAMDC, NEUROG1, CCDC120, NEURL1B, PHAX, VCX, DKK1, CDC42EP2, DEXI, MUC1, C4orf33, SPRYD7, PPCS,
MPDZ, SLC27A5, ZSWIM7, UTS2R, CBFA2T3, ADAMTS13, CEP68, POTEC, PTGS1, STK10, COQ2, FAN1, KCNJ8, LINC00670, ANK3, ASH1L, FAM156A, TNFAIP1, VEPH1, TMEM74, SYT12, CAPRIN1, ANGPT2, TBC1D14, SSPN,
PAIP2B, SNTA1, PRIM2, MDFIC, GGN, SERPIND1, MLANA, SLC22A3, GGTLC1, HDHD2, PLSCR1, GGT5, LOC340508, PCDHB7, RPS6KB1, MPL, HMCN1, REEP2, H3C4, RHOU, NT5DC1, POLE4, LOC100506797, CYP2B6, C2CD4C,
MISO1, BCOR, ANAPC1, HS3ST5, CACNG8, GPR78, CYP4X1, SIM1, WNT9B, ARL11, ARID4B, CLDN16, TMEM44, LNPK, ACSS2, DYNLL2, SYNE3, CRYGN, SFT2D2, MMD, AP1G1, DIRAS3, KIF12, EP400, PSIP1,
LMF1, JMJD1C, SYCP1, AMPH, CPA2, ATP8B2, SERPINA10, TEKT4P2, ITK, SPATA19, MLX, FBXO3, VANGL1, CXXC4, H2AC4, KLF8, AIF1L, SPAG6, ARMCX4, TDRD7, TNNI2, CNPY2, IFIT1, MAGEH1, CHRM5

Gene list: alitretinoin homo sapiens gpl6480 gse43090 chdir
Study: GSE43090
